9hr lomustine
Rattus norvegicus, Enrichr library TG GATES 2020

Set type: genes differentially expressed in rat or human cells and tissues after a compound
Resource: https://toxico.nibiohn.go.jp/english/

Genes (520):
Tra2a, Arid1a, Zbtb34, Slfn5, Cttnbp2nl, Tshz1, LOC102546572, Zfyve26, Atosa, Vps13b, Cic, Atxn7, Ablim1, Golt1a, Chd2, Lmtk2, Kat2b, Mfap3, Ccnt2, Smad1, Agl, Ddx19b, Ctdspl, Acaca, Ranbp2,
Agrn, LOC685590, Ankrd44, Camsap2, App, Phf12, Acvr1c, Esrrg, Arhgef3, Mtf1, Caprin1, Frk, Rbm15, Map7, Myo18a, F5, Stab2, Brd3, Ddx42, Sorl1, Slc30a10, Hivep1, Reln, Sptbn1, Timp3,
Acox2, Prrc2c, Zswim6, Anks1a, L3mbtl3, Brd4, Ktn1, Kdm2a, Rora, Topbp1, Dnaaf9, Focad, Fxyd2, Ccdc6, Adam10, Tsc22d2, Paxbp1, Usp34, Col5a2, Syt1, Tead1, Zbtb11, Zfp532, Zfp207, Slfn3,
Rfx7, Ceacam1, Fundc1, Otud4, Afmid, Smchd1, Itpr1, Fam149a, Dhx36, Stab1, Zdhhc17, Kat6a, Ptgfrn, Sik3, Ahnak, Ccdc125, Cramp1, Nav2, Rmdn2, Tet2, Med13, Marcks, Hnrnpm, LOC100911671, Zfx,
Clcn6, Akr1c8, Slmap, Nacc2, Brwd3, Zscan26, Itpr2, Wrnip1, Irf2bp2, Sik2, Ogt, Slain2, Fbn1, Ubr2, Rrbp1, Foxn3, Sfxn5, Pnn, Jak1, Arhgap6, Pdzd8, Tmcc3, Nhlrc2, Kmt5b, Caap1,
Nedd4l, Pdp2, Sun1, Mideas, Jmjd1c, Secisbp2, Lats2, Shb, Per3, Il6st, Samd4b, Usp24, Nr2f2, Ehhadh, Morc3, Ankrd17, Yeats2, Cenpk, Cep170, Fbxo11, Evi5, Fndc3b, Slc67a2, Ppp1r15b, Rimoc1,
Alkbh1, ZNF638, LOC100912031, Ubr5, Wwc2, Il36rn, Glcci1, Ptpn4, Vwa8, Epb41, Zcchc7, Ube2h, LOC102555400, Hycc2, Bcr, Prpf39, Foxo1, Acin1, Otud1, Nsd3, Bpifb1, Wdfy3, Tent4b, Peli2, Trim2,
Hnrnpa2b1, Lrp1, Dyrk2, Satb2, Cnksr3, Ptprs, Elk4, Tcf7l2, Col6a3, Ddi2, Eif3a, Cpt1a, Rnf213, Akr1c12, Anapc2, Ash1l, Rc3h2, Ift81, Enpp4, Il4r, Prkag2, Rreb1, Mylk, Kdm5c, Itgav,
Chic1, Glp1r, Rbms3, Rbm39, Sec16a, LOC102549942, Mdm4, Sfpq, Tlcd4, Son, Rnd3, Ptprd, Col18a1, Rxra, Man2a1, Kin, Mbnl1, Kdm6b, Rps6ka3, Dst, Akap8l, Sall1, Anpep, Rnpc3, Adgrl1,
Lig4, Etv3, Maf1, Golga4, Slc6a4, Cgnl1, Eml4, Patj, Lrp6, Zfp568, Tet3, Emc1, Hnrnpdl, Usf2, Incenp, Krit1, Hectd4, Cbx1, Nrp1, Afdn, Ltn1, Erbin, Csnk1d, Col14a1, Sv2b,
Cyp27b1, Acsm3, Ccdc69, Nnmt, Cdk18, Akr1b15, Wwc1, Foxp1, Akap9, Prorp, Dido1, Phc3, Ddhd2, Gtf3c3, Irx2, Kctd20, Cep120, Sqstm1, Ltbp4, Klhl24, Cgn, Eef2k, Arhgap26, Clec14a, Stk10,
Cep250, Col4a1, Nr2f6, Bcl6b, Gpam, Asb12, Atxn7l1, Tmem260, Acot2, Zcchc24, Hlcs, Wnk1, Bcor, Zkscan1, Zc3h11a, Ptprj, Col1a1, Pank3, Spast, Pafah1b1, Rcor1, Heca, Gpatch8, Pbrm1, Eepd1,
Kank2, Tacc2, Lrpprc, Nfia, Parp14, Ets2, Hace1, Zbtb43, Pard3, Dspp, Rhbdf1, Cep170b, Palm2akap2, Rbm5, Meis2, Daam1, RBM12B1, Pnisr, Slc12a7, Nup98, Zbtb38, Pkp2, Slc6a6, Epg5, Rere,
Rcor3, Wnt9a, Ubr4, Trrap, Chd1, Cry2, Eef1akmt1, Akap8, Raph1, Ca3, Akap17a, Sox4, Rbms1, Zfp704, Zeb2, Tnrc6b, Kmt2e, Plec, Sema6d, Nktr, Eprs1, mt-Co1, Zfc3h1, Ubn1, Cacna1d,
Rbfox2, Ptbp3, Smarca5, Sncb, Hnrnpa3, Tpr, Dhx9, Nrg4, Slc22a23, Xrn1, Golgb1, Hnrnpu, Zfp318, LOC102546943, Thrb, Senp7, Stard13, Lamc1, Pdgfra, Cpd, Mycbp2, LOC100912041, Trio, Usf3, Dync1h1,
Tep1, Epm2aip1, Asxl2, Adgrf5, Nedd9, Arid4b, Rsbn1, Per2, Ppp1r12a, Abcb11, LOC102548592, Smc5, Syne2, Ncoa1, Ccnl2, Rev3l, Dixdc1, Rnase12, Adcy6, Pcf11, Ube3a, Fbxo45, Nfrkb, Dlg1, Ldlr,
Kcnk9, Smc2, Tnpo1, Dsg2, Polr1b, Klf6, Spata13, Polg, Nr1d1, Pabpn1, Axin2, Zcchc14, Scaf8, Abcb1a, Lrrfip1, Rictor, Adgrl2, LOC102557498, Cpap, Rab11fip4, Plce1, Psmd14, Clasp2, Abcc6, Cadm1,
Kiaa1671, Dcp2, Kank1, Slc4a4, Aff4, Hipk1, Akap13, Ppp4r2, Ccdc66, Slc6a2, KIS2, Rbm26, Eif4g3, Rbm27, Tmem38b, Idnk, Shank2, CAT4, Clk1, Tbc1d31, Asphd1, Nfat5, Ugt2b1, Arhgap12, Dicer1,
Kif1a, Dop1a, Tp53bp2, Polr2a, Usp38, Nrdc, Macf1, Clasp1, Wapl, Cdh2, Wdr13, Zfp292, Bmp5, Pcid2, Brd10, Hectd1, Apob, LOC102550354, Srek1, Snhg11, Zfhx3, LOC102550325, Vcl, Pheta1, Smad5,
Gtf3c4, Phldb2, Znrf3, Dock5, Zfp518a, Atp8b1, Ythdf2, Lrig3, Ptprb, Prss8, Zbtb20, Btbd9, Lrrc8d, Cdkn2aip, Zfp597, Srrm2, Tor1aip2, Arid1b, Rabep1, C10h17orf67, Gcc2, Serinc5, Pde4dip, Nufip2, Mga,
Fchsd1, Nup58, Sptan1, Lrrc8c, Crebbp, Onecut2, LOC100912093, Slc30a1, Tcf20, Corin, Fat1, Kif21a, Lig3, Tnrc6a, Iars1, Map4k3, C1h16orf54, Nrip1, Dpy19l3, Insr
